Organism: Mus musculus
Source: Enrichr library TF Perturbations Followed by Expression
Set type: genes differentially expressed after knockdown, knockout, mutation or overexpression of the named gene
Resource: http://www.ncbi.nlm.nih.gov/geo/

Up-regulated or higher (198):
Abi2, Adgrl1, ADSS, Anapc5, Arhgap33, Arl6ip1, Arl6ip5, Azin1, Bcas1, Cadm4, Cct3, Cct5, Cd24a, Cdh11, Cfl1, Coxfa4, Crmp1, Csde1, Cyb5a, Ddx17, Dnaja1, Dnajc7, Dpysl3, Dynll2, Eef1a1,
Eef1b2, Eef1g, Eef2, Eif3f, Eif4a1, Eif4g2, Elavl2, Enc1, Fabp7, Fam171b, Fau, Flot2, Fnbp1l, Foxg1, Frmd4a, Fus, Rufy3, Fyn, Gabarap, Gas5, Gng2, Gpr17, H2bc13, H2bc4, H3f3a,
Hmgn1, Hnrnpa0, Hopx, Hsdl1, Idh1, Jpt1, Kars1, Kdm2b, Magee1, Map1lc3b, Marcks, Mcf2l, MT2A, Psap, Mtpn, Naca, Nap1l5, Ncan, Ndfip1, Ndufa1, Ndufb7, Nop10, Npc2, Npm1, Cnp,
Nrep, Oga, Olig1, Olig2, P4hb, Pabpc1, Pdgfra, Pkia, Ppp1ca, Ppp1cc, Prdx1, Mbp, Prmt1, Prmt2, Psmc2, Psmc3, Rab33a, Rab6b, Rac3, Rack1, Rap1b, Rasl11b, Snurf, Rnf7, Rpl10,
Rpl10a, Rpl11, Rpl12, Rpl13, Rpl13a, Rpl14, Rpl15, Rpl17, Rpl18, Rpl18a, Rpl19, Rpl21, Rpl22, Rpl23, Rpl23a, Rpl24, Rpl26, Rpl27a, Rpl28, Rpl32, Rpl35, Rpl35a, Rpl36, Rpl36al, Rpl36a, Rpl37a,
Rpl38, Rpl39, Rpl4, Rpl5, Rpl6, Rpl7, Rpl7a, Rpl8, Rplp0, Rplp1, Rplp2, Rprm, Rps10, Rps11, Rps12, Rps14, Rps15, Rps15a, Rps17, Rps18, Rps19, Rps2, Rps20, Rps21, Rps23,
Rps24, Rps26, Rps27a, Rps28, Rps3, Rps5, Rps7, Rps8, Rps9, Sbk1, Scarb2, Sdc3, Shroom2, Sirt2, Snhg6, Snhg8, Snrpd2, Snrpe, Snrpg, Sox11, Sparc, Sptan1, Srsf5, Ssbp2, Taldo1,
Tbca, Tbcb, Timp2, Tma7, Tmsb10, Tpt1, Trappc3, Trim2, Trim28, Ttc3, Ttll1, Tubb3, Ubc, Ube2d1, Ube2s, Ube3b, Uba52, Vim, Wdr7, Ybx1, Ybx3, Ykt6

Down-regulated or lower (336):
Ccnd2, Serpine2, Polr2k, Negr1, Gucy1b1, Vamp2, Rgs17, Cox5a, Scg3, Slc22a17, Ppp3ca, Fth1, Wfs1, Caly, Nars1, Pgp, Pnma8b, Paip2, Synj1, Sgtb, Vstm2l, Myh10, Calb1, Calm1, Efnb3,
Tpi1, Akirin1, Ubqln2, Ttc9, Mapk1, Atraid, Tmsb4x, Gng3, Chchd10, Arl5a, Slc29a4, Ak5, Tspan13, Gabrb1, Slc16a2, Atf4, Fem1b, Anp32a, Dmxl2, Ahcyl1, Oaz1, Fam81a, Arpp21, Mdk, Ackr1,
Ldha, Mrfap1, Cdkn1a, Atp5mc3, Timm17a, Sst, Sparcl1, Ddn, Trappc2, Calr, Atp5f1a, Snap25, Tmem263, Rnf11, Ier3, Eif4a2, Mdh2, Pfkp, Ppia, Map1lc3a, Tmem170b, Hmgcs1, Fbxw7, Ctsb, Cadps,
Bex2, Sertm1, Vgf, Hk1, Atp1b1, Bsg, Nrxn1, Hsp90aa1, Idh3g, Spock2, Rtn1, Apoe, Slc6a7, Gpm6a, Atp6v0b, Lmo4, Nudt19, Arhgap44, Smim13, Jph4, Gstm5, Cdh13, Diras2, Actb, Dbi,
Pdxp, Fos, Ppp1r3c, Camk2b, Vdac2, Got1, Aldoc, Kifap3, Mmd, Gapdh, Eif3c, Selenom, Pebp1, Fbxl16, Cd81, Necab2, Scoc, Cck, H2az1, Vps26b, Cntn1, Gad1, Nedd4, Slc3a2, Wasf1,
Aldoa, Basp1, Bex1, Fscn1, Tmx2, Ndufb6, Hpcal4, Aldh5a1, Atp1b2, Rbbp7, Nnat, Tceal9, Rbfox1, Fads1, Igfbp2, Nckap1, Plcxd2, Rab3c, Zcchc18, Snca, Pfn2, Pfkm, Eif1b, Uqcr11, Rnf187,
Calm2, Mt3, Necap1, Rapgef2, Sqle, Akap11, Fkbp3, MARC2, Rras2, Rbmxl1, Fkbp1a, Mmd2, Klf9, Vsnl1, Actg1, Atp5f1d, Asns, Pdcd5, Tppp, Ndufc1, Htr2c, Actr3b, Pgam1, Ints6, Igip,
Celf5, Necab1, Dynlt3, Chgb, Stmn2, Mettl9, Gstm1, Rpl22l1, Plxnc1, Selenop, Nrgn, Ndufa9, Chchd2, Gap43, Atp6v0c, Ppdpf, Ero1a, Vdac3, Stard4, Hprt1, Gde1, Timm10, Srp19, Larp4b, Mdh1,
Cox4i1, Hint1, Echs1, Higd1a, Hsbp1, B2m, Tuba1a, Rgs4, Lsamp, Rab6a, Slco1c1, CKMT1A, Pigq, Pgk1, Eno2, Thrsp, Pcp4, Rheb, Ndrg2, Cdipt, Atp6v0e2, Sumo1, Atp6v1f, Scg2, Ptma,
Cacna2d3, Chac1, Gatm, Plppr4, Fam162a, Mrps34, Mif, Atp5f1b, Fgf13, Tvp23b, Cst3, Gdi1, Cox7a2, App, Ckb, Cox6b1, Msmo1, Crym, Tmx4, Rbfox3, Pgrmc1, Prdx3, Ap2m1, Itm2c, Txndc17,
Atp1a1, Cyp46a1, Mlf2, Kcnmb4, Sphkap, Dio2, Ywhab, Gpm6b, Armcx3, Cbln1, Bnip3, Chchd4, Calb2, Slc41a2, Ccn3, Cdc42se2, Shisa4, Nrsn1, Tsc22d1, Tspan7, Idh3a, Acot7, Mien1, Psd3, Aurkaip1,
Ppm1e, Uqcrfs1, Mfge8, Camk2n2, Atp6v1c1, Slc2a3, Ndrg4, Slc25a3, Gabarapl1, Syn2, Idh3b, Atp1a2, Slc25a1, Tubb2a, Ldhb, Gpx4, Sqstm1, Mapk3, Cldn25, Fabp5, Map1b, Thy1, Pttg1, Malat1, Zcchc12,
Chst1, C1ql3, Camk2n1, Rabac1, Eps15, Bex3, Pcdh8, Pls3, Prkcb, Cdh2, Septin7, Rasgrf1, Ube2e1, Dzank1, Sdhb, Slc25a4, Nrn1, Dnm1, Map2k1, Uqcrc2, Ghitm, Tuba4a, Gda, Ndufa12, Egr1,
Elmod1, Slc7a3, Bag1, Tmem59l, Map7d2, Mpc1, Arhgdig, Igsf8, Cisd1, Glul, Naxe

Gene list: MECP2 KD MOUSE GSE47150 CREEDSID GENE 951
Study: GSE47150
